Organism: Mus musculus (genes given as human orthologs)
Source: Harmonizome dataset RummaGEO Gene Perturbation Signatures
Set type: gene perturbation
Association: gene-gene perturbation associations by differential expression of genes across RNA-seq samples from NCBI GEO
Measurement: gene expression by RNA-seq

Increased expression (1278):
AADAT, ABCA12, ABCA4, ABCD4, ABHD17C, ABHD5, ABI3BP, ABLIM1, ABTB3, ACAA2, ACACA, ACAT1, ACSS1, ACTG1, ACTN2, ADAM10, ADAMTS1, ADAMTS10, ADAMTS18, ADAMTS20, ADAMTS3, ADAMTS8, ADAMTSL3, ADCY1, ADCY7,
ADCYAP1, ADD3, ADGRA3, ADGRB3, ADGRG1, ADGRG2, ADGRV1, ADH5, ADNP, AFAP1, AFF2, AFG2B, AFMID, AGAP1, AGBL5, AGRN, AHI1, AHNAK2, AHRR, AIM2, AKAP7, ALDH1B1, ALDH1L2, ALG10, AMER1,
AMIGO2, AMN, AMN1, ANG, ANGPT1, ANGPT2, ANKRA2, ANKRD10, ANKRD16, ANO4, ANO5, ANO6, ANTXR1, ANXA3, APAF1, APC, APEX2, APOBEC4, ARG2, ARHGAP12, ARHGAP17, ARHGAP18, ARHGAP29, ARHGAP31, ARHGAP33,
ARHGDIB, ARHGEF26, ARHGEF28, ARL13B, ARL15, ARL4A, ARL4C, ARMCX4, ARPC5, ARRDC4, AS3MT, ASAP3, ASB17, ASCL1, ASH2L, ASPDH, ASS1, ASXL3, ATAD2B, ATAD5, ATAT1, ATP10B, ATP11B, ATP1B3, ATP2C1,
ATP4A, ATP6V0D2, ATXN10, AVIL, AVPR1A, AXDND1, B3GALT1, B3GALT2, B3GAT2, B3GNT5, B3GNT7, BACE2, BACH2, BASP1, BCHE, BCL11A, BCL6B, BCL7C, BCLAF3, BDH1, BEAN1, BEX2, BEX4, BHLHE22, BKGD,
BMP2, BMP2K, BRIP1, BZW2, C11orf96, C13orf42, C17orf78, C19orf38, C1orf198, C1QTNF2, C1QTNF6, C2CD2, C6orf118, C8orf88, CACNA1D, CACNA1H, CACNA1S, CACNA2D2, CACNG4, CACNG5, CACNG6, CADM4, CALCRL, CAMKV, CAMSAP3,
CAPRIN2, CAPS2, CAPZA1, CARMIL1, CARMIL3, CASP2, CASP3, CASP7, CATSPERG, CBLN1, CCBE1, CCDC112, CCDC116, CCDC138, CCDC15, CCDC171, CCDC24, CCDC42, CCDC50, CCDC71L, CCDC80, CCDC85C, CCL25, CCN3, CD151,
CD200, CD24, CD274, CD276, CD44, CD63, CD93, CDC42BPG, CDC42EP3, CDC42EP4, CDC7, CDH11, CDH20, CDH24, CDH6, CDH8, CDK5RAP2, CDK6, CDKL2, CDKL3, CDKN1C, CDO1, CDON, CELF2, CELF3,
CELF6, CELSR3, CEMIP2, CENPC, CENPE, CENPW, CEP112, CEP135, CEP170, CEP192, CERCAM, CERS2, CES5A, CFAP44, CFAP47, CFAP52, CGN, CGREF1, CHDH, CHFR, CHL1, CHMP4C, CHN2, CHRNA3, CIB2,
CIDEA, CILK1, CILP2, CLASP2, CLCN1, CLDN23, CLMP, CLRN1, CLSTN2, CNTN3, CNTN5, CNTN6, COL22A1, COL23A1, COL4A3, COL4A4, COL6A2, COL6A3, COL6A6, COL9A3, CORIN, CORO1C, COX6A2, CPA6, CPAP,
CPLX2, CPLX3, CPNE2, CPNE6, CPNE7, CPT1A, CPXM1, CRACD, CRB2, CREB3L1, CRHR1, CRMP1, CRTC3, CRYAB, CRYM, CSGALNACT1, CSMD3, CSRP2, CTH, CTNNA3, CTPS2, CTTNBP2NL, CUZD1, CWH43, CXADR,
CXXC4, CYP20A1, CYRIA, CYTH1, CYTH3, DAAM1, DCAF17, DCBLD1, DCHS1, DCLK2, DCTD, DCX, DDAH2, DDIAS, DDX11, DEF6, DEGS2, DHRS13, DHRS7C, DHX57, DIS3, DLEU7, DLG5, DMRTB1, DNAAF9,
DNAH14, DNAH17, DNAH8, DNASE2, DNER, DNMT3A, DOC2A, DOC2B, DOCK11, DOCK5, DOCK7, DOCK9, DOK4, DONSON, DPYSL3, DPYSL5, DRAM2, DRAXIN, DRD1, DTX4, DUOX2, DUOXA1, DUOXA2, DUSP11, DUSP26,
DYNC1I2, DYRK2, DZIP1, E2F7, EBPL, ECH1, ECHS1, EDA2R, EDEM1, EDNRA, EEF1A1, EEF2K, EEIG2, EFCAB3, EFCAB8, EFNA2, EFNB3, EFR3A, EHBP1L1, EHMT1, ELOVL2, ELOVL5, EMID1, ENOX1, EOGT,
EPB41L2, EPHA3, EPHA4, EPHA8, EPHB1, EPHB2, EPN3, EPRS1, EPS8, ERC1, ERLIN1, ESR1, ESRP2, ESRRG, ESYT2, EVL, EYA2, F2R, FAAP100, FABP5, FAM107B, FAM111A, FAM124A, FAM131C, FAM163A,
FAM237B, FAM241A, FAM89A, FANCD2, FAR2, FARP1, FAT3, FAT4, FBLIM1, FBN1, FBXO30, FBXO7, FBXW10, FBXW9, FCHSD2, FEZF2, FGD4, FGF11, FGF18, FGFR2, FGL2, FHL1, FILIP1, FKBP1B, FKBP5,
FLNA, FLRT3, FLVCR1, FN1, FNBP1L, FNBP4, FNIP2, FOXG1, FOXN3, FOXO1, FOXO6, FOXP1, FREM2, FRMD3, FRMD4A, FRMD4B, FRMPD1, FSD1L, FSTL1, FSTL5, FUBP1, FUS, FXYD6, FZD9, GAB2,
GABRA5, GABRB1, GABRG1, GABRQ, GALK2, GALNT1, GALNT14, GAP43, GARNL3, GATM, GBE1, GDF11, GJD2, GJD3, GK5, GLI1, GLIPR2, GLIS3, GLP2R, GLRA2, GLRA3, GMDS, GMIP, GNA13, GNAI3,
GNAL, GNB4, GNG10, GNG2, GNG7, GNPTAB, GPC1, GPC2, GPC5, GPC6, GPD2, GPR149, GPR156, GPR161, GPR173, GPR176, GPR21, GPR37, GPR45, GPR6, GPR85, GPRIN2, GPRIN3, GPSM1, GRB14,
GRIK1, GRIN2D, GRIP1, GRK5, GRM1, GRM8, GRP, GSAP, GSDME, GTF2IRD1, GUCY1A1, GUCY1B1, GULP1, GYG1, H3-3A, H3-3B, HAPLN3, HAS2, HAS3, HASPIN, HAUS7, HCCS, HCN4, HCRTR2, HDAC2,
HDDC2, HEATR5A, HES1, HES6, HFM1, HHIP, HIF1A, HIF3A, HIP1, HM13, HMGB3, HMGCLL1, HMGCR, HMGCS1, HMGN2, HNMT, HNRNPA1, HNRNPAB, HRC, HS3ST2, HS3ST5, HS6ST1, HSD11B1, HSPB2, HSPG2,
HYCC1, ICE1, IDH1, IDH2, IGDCC4, IGF1, IGFBP5, IGSF10, IGSF21, IGSF3, IGSF9, IKBKE, IKZF4, IL18BP, IL1RAPL2, INHBB, INSYN2B, INTS10, INVS, IPMK, IQGAP1, IREB2, ITGA8, ITGB3, ITGB4,
ITM2A, ITPK1, ITPR3, ITPRIPL1, ITPRIPL2, ITSN1, JAG1, JAZF1, JMJD1C, JPH1, JPT1, JPT2, KAT6A, KCNA3, KCNA6, KCNE4, KCNF1, KCNG1, KCNH8, KCNK10, KCNMB2, KCNN1, KCNN3, KCP, KCTD4,
KDM1B, KDM2B, KDM6B, KHDRBS1, KIAA0930, KIF13A, KIF21B, KIF26B, KIRREL3, KIT, KLF11, KLF5, KLF6, KLF7, KLF8, KLHDC8B, KLHL1, KLHL13, KLHL14, KLHL23, KLHL32, KLHL4, KLK8, KMT5C, KNOP1,
KRT1, KRT77, L1CAM, L3MBTL3, L3MBTL4, LAMA2, LAMA4, LAMB1, LANCL3, LATS1, LBH, LCK, LDOC1, LEFTY2, LGALS4, LHFPL1, LHFPL2, LHPP, LHX2, LIMK2, LIN7C, LIX1, LIX1L, LMNB1, LPAR2,
LPL, LRATD2, LRCH1, LRP8, LRRC1, LRRC43, LRRC75B, LRRC9, LSM11, LSS, LY6G5B, LY6H, LYPD1, LYPD6, LYPD6B, LZIC, MACF1, MACROH2A2, MAGED2, MAGEL2, MAMDC2, MAML2, MAN1A1, MAN2C1, MAOA,
MAOB, MAP1B, MAP3K21, MAP4K4, MAPK3, MAPRE1, MAPRE2, MAPT, MARCHF4, MARCHF9, MARCKS, MARCKSL1, MATCAP1, MBOAT1, MC5R, MCC, MCM6, MCMBP, MDGA1, MED12, MEIOSIN, MEX3A, MEX3B, MEX3D, MFN1,
MICALL1, MICALL2, MICU2, MINAR1, MINAR2, MKRN3, MLLT11, MMD2, MMP16, MMP2, MMS22L, MORC4, MOXD1, MPG, MPP2, MPP7, MPPED1, MPZL1, MRGPRE, MS4A15, MSI1, MTCL2, MTHFD2L, MTHFS, MTSS1,
MTSS2, MTURN, MTUS1, MUC6, MYC, MYCL, MYF5, MYL3, MYLIP, MYMK, MYO18B, MYO5B, MYRFL, N4BP2, NAB1, NACAD, NALF1, NASP, NAV1, NAV2, NCAM1, NDN, NDRG1, NEB, NECAB1,
NECAB2, NECTIN2, NECTIN3, NEMP2, NEO1, NETO2, NEURL1B, NEXMIF, NFE2L3, NHLH1, NIBAN1, NIM1K, NKAIN1, NKAIN2, NKAIN3, NKAPD1, NKD1, NKD2, NLGN1, NLN, NMUR1, NNAT, NOS1, NOX4, NPFFR2,
NR0B1, NRAS, NRBP2, NREP, NRP1, NSDHL, NSG1, NSMCE3, NT5DC2, NTM, NTMT2, NTSR1, NUP160, NUP35, NWD2, NXPH2, NYAP1, NYNRIN, OBSCN, OCA2, ODF2, OLFML2A, OLFML2B, OR51E2, OSBPL11,
OSTF1, OSTN, OTOF, OTOGL, OTX1, OXR1, P2RX2, P3H3, P4HA2, PABPC1, PABPN1, PACS2, PAFAH1B3, PAFAH2, PAK1IP1, PAK2, PAK6, PALM3, PALS2, PANX1, PARD3B, PARD6G, PARP16, PARP8, PBRM1,
PBX1, PCBD1, PCDH11X, PCDH19, PCDHGC4, PCP4, PCSK6, PDE1A, PDE1C, PDE9A, PDPN, PDSS1, PELI1, PERP, PFKFB1, PFKP, PHACTR3, PHF10, PHF14, PHKA1, PHLDB1, PHLDB2, PI16, PIEZO1, PIK3C2B,
PIK3CG, PITPNC1, PKIA, PKMYT1, PKP4, PLA2G4D, PLA2G4E, PLAGL1, PLCE1, PLCXD3, PLD2, PLEKHG2, PLEKHH1, PLIN2, PLN, PLOD2, PLPP2, PLPPR1, PLPPR3, PLXDC2, PLXNA1, PLXNA2, PLXNA3, PLXNB1, PODNL1,
PODXL, POFUT1, POLB, POSTN, POU3F1, PPEF1, PPIP5K2, PPP1R14B, PPP1R18, PREP, PRKAR2A, PRKCD, PRKCG, PRKCH, PRKRA, PRKX, PRMT2, PROS1, PRRG1, PRSS35, PRUNE1, PSD2, PSD4, PSME4, PTGER2,
PTGER3, PTH1R, PTK7, PTMA, PTPN20, PTPRE, PTPRF, PTPRK, PTPRM, PTPRO, PTPRZ1, PTS, PUM3, PURG, PWWP3B, PYROXD2, QPCT, QSER1, RAB33B, RAB34, RAB3B, RAB3C, RAC3, RAF1, RALA,
RALGAPA2, RAMP2, RAMP3, RANBP17, RASAL1, RASGRP2, RASIP1, RAVER2, RBM3, RBMS1, RBMS3, RCOR3, RDH13, REM2, RETREG1, REV3L, RFX3, RGS11, RGS12, RGS13, RGS6, RGS9BP, RHEBL1, RHOBTB1, RHOU,
RIMKLA, RIMKLB, RIPK1, RLBP1, RNASE4, RNASEL, RNF152, RNF2, RNF215, ROBO1, ROBO2, RPLP0, RPRM, RPS20, RPS6KA6, RRAGB, RRAS2, RRM2, RRP15, RSAD1, RSPH9, RSPRY1, RTEL1, RTKN2, RUNDC3B,
RUNX1T1, RXFP1, RXFP2, RXFP3, RYR3, S100A11, SALL2, SAMD11, SAMD14, SANBR, SATB1, SATB2, SBF2, SBK1, SCAPER, SCARA3, SCARB1, SCCPDH, SCG3, SCIN, SCML2, SCN3A, SCN3B, SDC1, SDK2,
SEMA3D, SEMA4G, SEMA6A, SEMA6C, SEMA6D, SERPINE2, SESTD1, SETDB1, SEZ6, SFMBT2, SFPQ, SFSWAP, SFXN1, SFXN2, SGK3, SH2B2, SH2D1A, SH2D7, SH3BP2, SH3BP4, SH3D19, SH3GLB1, SH3PXD2B, SH3RF3, SH3YL1,
SHB, SHISA2, SHISA6, SHTN1, SIMC1, SIPA1, SKA2, SLA, SLAIN1, SLAIN2, SLC10A4, SLC12A4, SLC13A1, SLC16A14, SLC16A7, SLC18A1, SLC22A15, SLC22A3, SLC26A7, SLC29A1, SLC29A3, SLC29A4, SLC2A4, SLC30A10, SLC31A1,
SLC35F1, SLC37A1, SLC38A4, SLC39A11, SLC39A6, SLC40A1, SLC4A3, SLC4A5, SLC4A7, SLC5A5, SLC6A11, SLC6A15, SLC6A6, SLC6A7, SLC6A9, SLC7A11, SLC9B2, SLCO3A1, SLCO5A1, SLITRK6, SLTM, SMAD1, SMAP1, SMARCE1, SMPD3,
SMPDL3A, SMTNL2, SMYD1, SNCAIP, SNX16, SNX7, SOSTDC1, SOWAHC, SOX11, SOX12, SOX4, SOX5, SPAG17, SPATA1, SPATA13, SPON1, SPSB1, SPSB4, SPTLC2, SPTSSA, SQLE, SRD5A1, SRGAP1, SRGAP2, SRL,
SRSF12, SSBP2, SSH3, SSTR1, SSTR2, SSTR4, SSX2IP, ST3GAL1, ST3GAL4, ST6GALNAC3, ST7, ST8SIA2, ST8SIA4, STAC, STAC3, STAG3, STARD5, STARD9, STC2, STK32A, STK32B, STK38, STMN1, STMN2, STON1,
STUM, STX19, STXBP2, STXBP6, SULF2, SUPT20H, SUSD5, SVIL, SYBU, SYCE2, SYN3, SYNDIG1L, SYNM, SYT4, TACR1, TACR3, TBATA, TBC1D16, TBC1D5, TCEAL7, TCERG1L, TCF7L2, TCIRG1, TDRD5, TDRD6,
TEC, TEKT2, TENM1, TENM3, TENT5A, TERT, TES, TET1, TET2, TEX15, TEX54, TFAP2E, TGFB1I1, TGFB2, TGFBR1, TGIF1, THBD, THEMIS, THRA, THSD4, TICRR, TIMP2, TIMP3, TKT, TKTL1,
TLCD1, TLCD3A, TLL1, TM4SF5, TM7SF2, TMC7, TMEFF1, TMEM117, TMEM131L, TMEM150A, TMEM150C, TMEM158, TMEM183A, TMEM229B, TMEM267, TMEM43, TMEM91, TMOD2, TMOD3, TMPRSS15, TMPRSS7, TMTC4, TNFSF12, TNMD, TNPO1,
TOP6BL, TOX2, TPPP3, TRAF4, TRAIP, TRIL, TRIM13, TRIM16, TRIM36, TRIM62, TRIM67, TRPA1, TRPC4, TRPC5, TRPM4, TRPS1, TRPV5, TRPV6, TSHR, TSPAN6, TSSK4, TTC12, TTC21B, TTC28, TTC6,
TTN, TUBA1A, TUBB, TUBB2A, TUBB3, TUNAR, TUSC1, TXNIP, TXNRD3, TYR, UCHL3, ULK2, UNC5C, USH2A, USP29, USP43, USP6NL, USPL1, UTS2B, VANGL1, VANGL2, VASH1, VASH2, VASP, VAT1L,
VAV2, VCAN, VCF2, VEGFC, VENTX, VIPR2, VSX2, VWA3A, VWC2, VWC2L, WDR13, WDR6, WLS, WNK4, WSCD1, WWC1, XKR6, XPA, XRN2, YBX1, YBX3, YEATS2, YPEL1, ZAR1, ZBED4,
ZBTB18, ZBTB34, ZBTB37, ZEB2, ZFP28, ZFP41, ZFP57, ZFP90, ZFTA, ZKSCAN2, ZMYND15, ZNF185, ZNF202, ZNF250, ZNF326, ZNF423, ZNF436, ZNF462, ZNF512B, ZNF518B, ZNF558, ZNF583, ZNF639, ZNF704, ZNF711,
ZNF804A, ZNF821, ZNRF2

Gene list: GSE138001_2_v_4_rorb_mouse
p30 ctl rnaseq one copy gfp knocked rorb locus collected l4 s1 heterozygous mice vs p7 ko rnaseq two copies gfp knocked rorb locus create full collected l4 s1 homozygous mice (RummaGEO, )
Study: GSE138001
Link: https://rummageo.com/term-search?q=GSE138001
